Organism: Homo sapiens
Source: Enrichr library LINCS L1000 Chem Pert
Set type: genes differentially expressed after treatment with a drug or compound
Resource: https://clue.io/

Up-regulated or higher (62):
AMOT, AMT, AMZ2, APOE, ASRGL1, BEX4, BTBD2, C2CD5, C2orf68, CA14, CBFA2T2, CHRDL1, CIZ1, CLCN7, CLTA, COPZ2, CRISP1, DHRS2, DLGAP1, DLGAP4, DOCK6, DSG2, EDA, EP400, ERBIN,
ETS2, FAM120A, GHR, GNB5, GOLGA1, GPC1, GRN, GTF2H3, HCG4B, HMBS, HSPH1, IGHM, ILK, ITGB5, KANSL1L, KLF3-AS1, MAIP1, MAP2K2, MEIS3P1, MT1G, MTMR7, NBR1, NCR3, NOTCH1, NUSAP1,
PLSCR2, PLXDC1, PPIG, PPP1R17, PRUNE1, PSME2, PTK2B, RIMS2, SLC29A1, SLC30A10, TRIM13, XK

Down-regulated or lower (51):
- GNA11 (G protein subunit alpha 11)
- TFAP2A (transcription factor AP-2 alpha)
- FZD1 (frizzled class receptor 1)
- INO80B (INO80 complex subunit B)
- GABRR2 (gamma-aminobutyric acid type A receptor subunit rho2)
- ACSBG1 (acyl-CoA synthetase bubblegum family member 1)
- CPNE6 (copine 6)
- HESX1 (HESX homeobox 1)
- TAF7L (TATA-box binding protein associated factor 7 like)
- GPR22 (G protein-coupled receptor 22)
- FAM149B1 (family with sequence similarity 149 member B1)
- SH3BP5 (SH3 domain binding protein 5)
- HOMER2 (homer scaffold protein 2)
- ARHGAP35 (Rho GTPase activating protein 35)
- LYST (lysosomal trafficking regulator)
- LINC00652 (long independently transcribed non-coding RNA 652)
- CDC45 (cell division cycle 45)
- CREM (cAMP responsive element modulator)
- GLRX (glutaredoxin)
- IL16 (interleukin 16)
- NALF2 (NALCN channel auxiliary factor 2)
- NPEPL1 (aminopeptidase like 1)
- TRIB1 (tribbles pseudokinase 1)
- GBE1 (1,4-alpha-glucan branching enzyme 1)
- HEMK1 (HemK methyltransferase 1, mitochondrial release factors N(5)-glutamine)
- YME1L1 (YME1 like 1 ATPase)
- ZCCHC24 (zinc finger CCHC-type containing 24)
- ABLIM1 (actin binding LIM protein 1)
- OSBPL7 (oxysterol binding protein like 7)
- H2BC8 (H2B clustered histone 8)
- ALDH3A1 (aldehyde dehydrogenase 3 family member A1)
- ST7 (suppression of tumorigenicity 7)
- ATP2A3 (ATPase sarcoplasmic/endoplasmic reticulum Ca2+ transporting 3)
- LLPH (LLP homolog, long-term synaptic facilitation factor)
- NRIP3 (nuclear receptor interacting protein 3)
- MYO10 (myosin X)
- ACSF2 (acyl-CoA synthetase family member 2)
- TMCO1 (transmembrane and coiled-coil domains 1)
- HDAC6 (histone deacetylase 6)
- XBP1 (X-box binding protein 1)
- GRN (granulin precursor)
- DYRK1B (dual specificity tyrosine phosphorylation regulated kinase 1B)
- CLINT1 (clathrin interactor 1)
- NOLC1 (nucleolar and coiled-body phosphoprotein 1)
- CA4 (carbonic anhydrase 4)
- EHD3 (EH domain containing 3)
- ARHGEF17 (Rho guanine nucleotide exchange factor 17)
- CCHCR1 (coiled-coil alpha-helical rod protein 1)
- BMAL1 (basic helix-loop-helix ARNT like 1)
- ALX3 (ALX homeobox 3)
- PPP1R7 (protein phosphatase 1 regulatory subunit 7)

Gene set: CPC006 HCC515 6H-vx-680-10.0
